Set: Genes Changed In OPCs Of zQ175DN Vs WT PMID32681824
Species: Homo sapiens
Database: Enrichr library HDSigDB Human 2021
Study: PMID:32681824
Set type: gene signatures collected for Huntington's disease research
Resource: https://www.hdinhd.org/

Genes (117):
- ABHD2 (abhydrolase domain containing 2, acylglycerol lipase)
- ALCAM (activated leukocyte cell adhesion molecule)
- AMPH (amphiphysin)
- ANK3 (ankyrin 3)
- APOE (apolipoprotein E)
- ARGLU1 (arginine and glutamate rich 1)
- ARID1B (AT-rich interaction domain 1B)
- ASAP1 (ArfGAP with SH3 domain, ankyrin repeat and PH domain 1)
- AUTS2 (activator of transcription and developmental regulator AUTS2)
- BCAN (brevican)
- BRINP3 (BMP/retinoic acid inducible neural specific 3)
- CACNA1C (calcium voltage-gated channel subunit alpha1 C)
- CALN1 (calneuron 1)
- CDH20 (cadherin 20)
- CKB (creatine kinase B)
- CNTNAP2 (contactin associated protein 2)
- CSMD2 (CUB and Sushi multiple domains 2)
- CSPG5 (chondroitin sulfate proteoglycan 5)
- CST3 (cystatin C)
- DAB1 (DAB adaptor protein 1)
- DENND1A (DENN domain containing 1A)
- DNAAF9 (dynein axonemal assembly factor 9)
- DNM2 (dynamin 2)
- DNM3 (dynamin 3)
- EPHA5 (EPH receptor A5)
- EPHA6 (EPH receptor A6)
- ERBB4 (erb-b2 receptor tyrosine kinase 4)
- ERC2 (ELKS/RAB6-interacting/CAST family member 2)
- FCHSD2 (FCH and double SH3 domains 2)
- FRMD5 (FERM domain containing 5)
- FRMPD4 (FERM and PDZ domain containing 4)
- GABRB3 (gamma-aminobutyric acid type A receptor subunit beta3)
- GALNTL6 (polypeptide N-acetylgalactosaminyltransferase like 6)
- GRIK1 (glutamate ionotropic receptor kainate type subunit 1)
- GRIK2 (glutamate ionotropic receptor kainate type subunit 2)
- GRIN2B (glutamate ionotropic receptor NMDA type subunit 2B)
- GRIN3A (glutamate ionotropic receptor NMDA type subunit 3A)
- GRIP1 (glutamate receptor interacting protein 1)
- GRM7 (glutamate metabotropic receptor 7)
- HIP1 (huntingtin interacting protein 1)
- HS6ST3 (heparan sulfate 6-O-sulfotransferase 3)
- KCND3 (potassium voltage-gated channel subfamily D member 3)
- KCNIP4 (potassium voltage-gated channel interacting protein 4)
- KCNK10 (potassium two pore domain channel subfamily K member 10)
- KCNQ5 (potassium voltage-gated channel subfamily Q member 5)
- KIF5B (kinesin family member 5B)
- KIRREL3 (kirre like nephrin family adhesion molecule 3)
- LINGO2 (leucine rich repeat and Ig domain containing 2)
- LRP1 (LDL receptor related protein 1)
- LRRC4C (leucine rich repeat containing 4C)
- LRRTM4 (leucine rich repeat transmembrane neuronal 4)
- LUZP2 (leucine zipper protein 2)
- MBP (myelin basic protein)
- MDGA2 (MAM domain containing glycosylphosphatidylinositol anchor 2)
- MEIS2 (Meis homeobox 2)
- MERTK (MER proto-oncogene, tyrosine kinase)
- MGAT5B (alpha-1,6-mannosylglycoprotein 6-beta-N-acetylglucosaminyltransferase B)
- MMP16 (matrix metallopeptidase 16)
- MPPED2 (metallophosphoesterase domain containing 2)
- MT-ATP6 (mitochondrially encoded ATP synthase 6)
- MT-CO2 (mitochondrially encoded cytochrome c oxidase II)
- MYCBP2 (MYC binding protein 2)
- MYT1L (myelin transcription factor 1 like)
- NAV2 (neuron navigator 2)
- NCAM2 (neural cell adhesion molecule 2)
- NETO1 (neuropilin and tolloid like 1)
- NFIA (nuclear factor I A)
- NKAIN2 (sodium/potassium transporting ATPase interacting 2)
- NNAT (neuronatin)
- NRCAM (neuronal cell adhesion molecule)
- NRG1 (neuregulin 1)
- NRXN1 (neurexin 1)
- NTM (neurotrimin)
- NTRK2 (neurotrophic receptor tyrosine kinase 2)
- NXPH1 (neurexophilin 1)
- PCDH11X (protocadherin 11 X-linked)
- PCDH11Y (protocadherin 11 Y-linked)
- PCDH15 (protocadherin related 15)
- PENK (proenkephalin)
- PHACTR1 (phosphatase and actin regulator 1)
- PHIP (PHIP subunit of CUL4-Ring ligase complex)
- PHKA1 (phosphorylase kinase regulatory subunit alpha 1)
- PID1 (phosphotyrosine interaction domain containing 1)
- PLP1 (proteolipid protein 1)
- POU2F1 (POU class 2 homeobox 1)
- PRKD1 (protein kinase D1)
- PTPRD (protein tyrosine phosphatase receptor type D)
- PTPRM (protein tyrosine phosphatase receptor type M)
- PTPRZ1 (protein tyrosine phosphatase receptor type Z1)
- QKI (QKI, KH domain containing RNA binding)
- RALYL (RALY RNA binding protein like)
- RAP1GDS1 (Rap1 GTPase-GDP dissociation stimulator 1)
- RBFOX1 (RNA binding fox-1 homolog 1)
- RERE (arginine-glutamic acid dipeptide repeats)
- REV3L (REV3 like, DNA directed polymerase zeta catalytic subunit)
- RGS7 (regulator of G protein signaling 7)
- RGS7BP (regulator of G protein signaling 7 binding protein)
- ROBO1 (roundabout guidance receptor 1)
- ROBO2 (roundabout guidance receptor 2)
- RYR2 (ryanodine receptor 2)
- RYR3 (ryanodine receptor 3)
- SEMA3D (semaphorin 3D)
- SGK1 (serum/glucocorticoid regulated kinase 1)
- SLC24A2 (solute carrier family 24 member 2)
- SLIT3 (slit guidance ligand 3)
- STAG1 (STAG1 cohesin complex component)
- SYT1 (synaptotagmin 1)
- TANC1 (tetratricopeptide repeat, ankyrin repeat and coiled-coil containing 1)
- TENM2 (teneurin transmembrane protein 2)
- TSHZ2 (teashirt zinc finger homeobox 2)
- TTR (transthyretin)
- UBN2 (ubinuclein 2)
- UNC5C (unc-5 netrin receptor C)
- USP24 (ubiquitin specific peptidase 24)
- VCAN (versican)
- ZEB2 (zinc finger E-box binding homeobox 2)
- ZSWIM5 (zinc finger SWIM-type containing 5)
